Organism: Homo sapiens
Source: Enrichr library L1000 Kinase and GPCR Perturbations
Set type: genes differentially expressed after knockdown, knockout, mutation or overexpression of the named gene
Resource: https://clue.io/

Up-regulated or higher (300):
CXXC4 NPY4R PACS2 NPFF MATN1 GALT FRMD4A NEU2 OCLN BPHL TMEM156 FLJ20712 TBX6 ADGRF1 PKD1L1-AS1 NIT2 DMPK PROP1 ATP2B3 SLC13A4 RPS6 TASP1 CIITA ZNF480 HSD17B14
TFEB ZNF335 PSCA PDE6H CCT8 TSNAXIP1 RNASEL FSTL4 ROBO4 P4HB UNC45A ANGEL1 TRAPPC11 ATXN8OS SLC26A1 ASCC1 N4BP2L1 GARNL3 ABCG1 CST2 OLFM1 ZFHX3 MRPL4 TAS2R14 GPR153
RPS3A CYLC1 PAM16 APIP TRAPPC6A CHRNA4 OR7E24 IL15RA ZNF430 HTR7 ARSF CHRNB3 ENTREP2 KAT2A PCDHGA1 LRTM1 BIN3-IT1 RBBP9 AMELY FHIP2B RPS14 SLC24A2 LCN1 INSL3 PITX3
DAB1 MC3R GPR6 INSIG1 OR3A2 OPRD1 SSTR2 SOX4 DAXX LOC92249 PDPR MINK1 PPWD1 LRCH1 TRIM29 KLHL1 AIPL1 GGA2 DBT PPARD PDE1B CFTR APOA2 CBY1 UBC
ZFAND6 ALOX12P2 ZNF701 APAF1 FRS3 BRME1 HTR1E FARP2 ECEL1 ZPR1P1 PGLYRP4 CLDN14 MMP27 KRT83 ANXA9 PPP1R10 EDN1 TMEM161A TNP2 PAPPA2 MRTFA SOCS7 TTC23 CCT8L2 ARHGAP26
POLR2F IFNAR2 CACNG2 PAX5 ROCK2 ISG20 PSTPIP1 GKN1 REPS1 PRKCG FAM66D TRPC4 NFATC3 LOC100507009 FGF4 ELSPBP1 PBX2 FOXE3 PRR34 FLJ11710 LOC100130741 TRPV5 AMH DLGAP2 PDC
LY6G6E ACTN2 KCNJ5 SLC25A10 IBA57 CHRNG ZZEF1 PMFBP1 GRB10 MAP3K13 CBLIF TTLL5 IL36A MYOM2 DEPDC5 RNPS1 NPHP1 NXPH3 CARD14 MIER2 PCDHGA8 LOC729164 PLLP SNORA21 MYL10
CKLF TRIM48 HCN4 GAD2 SEMA7A KCNB2 FGF20 CHAT NCOA3 CAMK1G HTR3A KIR2DL1 HAUS6 DKK2 RAPGEF3 SARDH EPHA5 ACR CEP290 LOC100506571 SPATA31C2 ARID5B ZC3H7B CCDC134 GRIN1
GPR75 CADM1 ITGB6 GYS2 CLCN4 CBLB SUSD4 UBA5 PSG11 ELF5 RNF208 OR3A3 MLLT10 GSK3A LPIN1 CFAP410 E2F2 CBARP MYH1 KCNK2 NPY6RP ARHGEF2 GLRX UTF1 KLHL24
SUGP1 ABI3BP LILRB5 SYT12 KCNV2 NBR2 RNPEPL1 INHBB KRT24 LMTK1 ATP2A1 IL23A VPS13D BLCAP COPE MVK NOD1 MZF1 SLC19A4P IFNW1 FAAP24 ELAC2 MIR622 LINC02249 SSTR3
ELK1 SNX2 OPRK1 ADAMTS5 CEACAM4 MAGEB4 CTIF LGALS8 MAPKAPK5-AS1 NTRK3 ZNF613 MAGEB3 USP2 LRRN2 ART1 SMARCA4 TAS2R13 KCNC4 CAPN3 SIK2 LOC100294145 RIMS1 ITFG2 SERGEF ZBTB48
ZNF528 BEAN1 IRF3 KLK15 CYLC2 GGTLC2 CALCR RPA4 LOC100131532 CEP164 MC1R KHDRBS2 USP3 GNAT1 NHP2 C22orf46P DLG4 JRK CNTNAP3B RPL7 TCAP MTMR10 ALX3 DTX3 ING4

Down-regulated or lower (300):
ACHE, ADAM22, AHCTF1, AIFM1, AK1, AKAP10, AKIRIN2-AS1, ALDOA, ALG8, ANAPC1, ANKRD36BP2, ANP32E, APOBEC3B, ARHGAP11A, ASNSD1, ATAD5, ATP13A2, ATP5MF, ATP6V0A2, AURKA, BARX2, BBS7, BCCIP, BIRC5, BMP8B,
BMPR1B, BPNT2, C1R, C2CD5, CALU, CASKIN2, CASP5, CCDC198, CCDC30, CCDC33, CCDC86, CD302, CDK13, CDK2, CDY1, CEACAM3, CENPB, CENPI, CEP72, CEP97, CFAP43, CHGA, CLCC1, CLDND1, CLEC1B,
CLIC4, CNBP, COG2, COG5, COLEC10, COLQ, COMMD4, COPB2, COPS6, CRTAM, CRYGC, CSE1L, CT62, CTDSPL, CTLA4, DCAKD, DCTN5, DCUN1D4, DDX17, DGKE, DHRS7, DNAI7, DNAJC11, DPF2, DR1,
DUSP3, EEF2KMT, ELAC1, ELP6, EMC1, ENOPH1, ENOX2, EPRS1, ETAA1, ETFB, EXOG, EXOSC2, FABP5, FAM110D, FAM149B1, FAM186A, FAM20B, FASTKD2, FER, FIRRM, FIS1, FKRP, FOXL1, FOXN2, G3BP2,
GART, GDNF, GLRA2, GNAS, GNGT1, GPR107, GPR135, GRK1, GRN, GSN-AS1, GSTO1, GYPA, GYPE, H3-3B, HCRT, HEATR1, HEMK1, HJURP, HNRNPA3P1, HNRNPU, IL10, INTS6, IPO4, IPO5, IRS4,
ISCA1, KDM4B, KDSR, KEL, KIF2C, KPNA1, KPNB1, KRT35, KRT37, KRT84, LATS1, LBR, LGMN, LMF2, LOC100127972, LORICRIN, LRFN4, LSM1, LYN, MACROH2A2, MAP7D3, MBTPS2, MLEC, MOCS3, MON2,
MROH9, MRPL19, MRPS16, MRPS18C, MRPS7, MSL3, MST1L, MTMR4, MYNN, NAA15, NAB1, NBL1, NCAPG2, NDUFA2, NEK2, NEMP1, NF2, NIN, NIPSNAP1, NKX2-5, NOC2L, NPEPL1, NSD2, NUP54, NUP62,
NUP85, NXT1, ODF1, PAFAH1B3, PARP1, PAX7, PBOV1, PCNA, PDCD10, PDCD2, PDK1, PDLIM2, PGRMC1, PHKA1, PHTF2, PIGR, PIWIL1, PLA2R1, PLK4, PNMA8A, POLA1, PPA2, PPP2R5B, PRDM9, PRKACG,
PSMB1, PSME3IP1, PTPN1, PUS1, PUS7, QSER1, RAB2A, RAC2, RAD51C, RAE1, RAP2B, RASSF8, RBM4, RFC5, RFPL3S, RHOT1, RIPK1, RNF111, RNF2, RPL21, RPL3L, RPL9, RPLP0, RPS16, RPS19,
RPS3, RRP1B, RUVBL2, RWDD2A, RXRB, S100A6, S100G, SAA3P, SBSPON, SCAND2P, SEC14L4, SEC22A, SERF2, SERPINA4, SGCB, SKIC3, SLC12A4, SLC30A1, SLC35B1, SMC1A, SMYD5, SNTB2, SNX24, SPACA1, SPR,
SREK1, SRM, SRSF1, SSBP2, STK25, SUCLG2, SUPT5H, SUV39H1, TASOR, TBX10, TBX4, TESMIN, TIGAR, TIGD6, TIMELESS, TMCO1, TMEM109, TMOD2, TNFSF9, TRAIP, TRBV10-2, TRMO, TSPAN4, TULP1, TWF1,
TYMS, UBA3, UBR7, UQCRC1, USP32, VAMP3, VRK2, VSIG10, WASHC3, WDR25, WWP2, XPO1, ZC2HC1C, ZMPSTE24, ZNF174, ZNF207, ZNF234, ZNF41, ZNF442, ZNF443, ZNF451, ZNF484, ZNF79, ZSCAN32, ZSCAN5A

Gene set: ATM knockdown 96h PC3
